Organism: Homo sapiens
Source: Enrichr library LINCS L1000 Chem Pert
Set type: genes differentially expressed after treatment with a drug or compound
Resource: https://clue.io/

Up-regulated or higher (60):
ABCA8, AHR, ANXA1, ATP9A, AZGP1, BEX1, CASP4, CCNG2, CD59, CES1, CRTAP, CTSL, DUSP1, EIF4B, ERBB3, EXPH5, FBN2, FCGBP, FGFR1, FOXO4, GATA3, GLUL, GPNMB, H2AC6, HBP1,
HSD17B11, IFITM1, IGF1R, ITM2A, KLHL24, LETMD1, MAFB, MAP2K5, MAP7, MINDY1, MXI1, NBR1, NEAT1, NOP53, NR1D2, PIK3IP1, PLCB4, PNRC1, RPL27A, RPL37A, RPL38, RPS11, SELENOP, SNHG32, SRPX,
TFPI2, THBS4, TMT1A, TSC22D1, TSC22D3, TSPAN1, TXNIP, WDR45, XYLT1, ZSCAN18

Down-regulated or lower (46):
- COL5A1 (collagen type V alpha 1 chain)
- CENPU (centromere protein U)
- PNP (purine nucleoside phosphorylase)
- PTPRE (protein tyrosine phosphatase receptor type E)
- DNAJC9 (DnaJ heat shock protein family (Hsp40) member C9)
- DHCR7 (7-dehydrocholesterol reductase)
- CDK2AP1 (cyclin dependent kinase 2 associated protein 1)
- FEN1 (flap structure-specific endonuclease 1)
- ACOT7 (acyl-CoA thioesterase 7)
- EBP (EBP cholestenol delta-isomerase)
- TFRC (transferrin receptor)
- SLC16A3 (solute carrier family 16 member 3)
- TUBA4A (tubulin alpha 4a)
- TSPYL5 (TSPY like 5)
- HAT1 (histone acetyltransferase 1)
- SCD (stearoyl-CoA desaturase)
- ICMT (isoprenylcysteine carboxyl methyltransferase)
- CD58 (CD58 molecule)
- GINS2 (GINS complex subunit 2)
- USP7 (ubiquitin specific peptidase 7)
- ATAD2 (ATPase family AAA domain containing 2)
- ZWINT (ZW10 interacting kinetochore protein)
- FABP7 (fatty acid binding protein 7)
- TUBG1 (tubulin gamma 1)
- DTL (denticleless E3 ubiquitin protein ligase adapter)
- ODC1 (ornithine decarboxylase 1)
- H4C3 (H4 clustered histone 3)
- PCNA (proliferating cell nuclear antigen)
- CYCS (cytochrome c, somatic)
- EREG (epiregulin)
- SPP1 (secreted phosphoprotein 1)
- MYBL2 (MYB proto-oncogene like 2)
- PRPF4 (pre-mRNA splicing tri-snRNP complex factor PRPF4)
- H2AX (H2A.X variant histone)
- RRM2 (ribonucleotide reductase regulatory subunit M2)
- PGAM1 (phosphoglycerate mutase 1)
- RGCC (regulator of cell cycle)
- MCM5 (minichromosome maintenance complex component 5)
- MELK (maternal embryonic leucine zipper kinase)
- ENC1 (ectodermal-neural cortex 1)
- CA2 (carbonic anhydrase 2)
- POLE2 (DNA polymerase epsilon 2, accessory subunit)
- HSPH1 (heat shock protein family H (Hsp110) member 1)
- CDK2 (cyclin dependent kinase 2)
- CDC25A (cell division cycle 25A)
- ENO1 (enolase 1)

Gene list: LJP006 MCF7 24H-AZD-8055-10
